# DNAJC2

Organism: Homo sapiens
Source: Harmonizome dataset CM4AI KOLF21J CRISPRi Gene Perturbation Atlas
Set type: gene perturbation
Association: gene-gene perturbation associations by differential expression of gene A following perturbation of gene B
Measurement: gene expression by RNA-seq

DnaJ (Hsp40) homolog, subfamily C, member 2. This gene is a member of the M-phase phosphoprotein (MPP) family. The gene encodes a phosphoprotein with a J domain and a Myb DNA-binding domain which localizes to both the nucleus and the cytosol. The protein is capable of forming a heterodimeric complex that associates with ribosomes, acting as a molecular chaperone for nascent polypeptide chains as they exit the ribosome. This protein was identified as a leukemia-associated antigen and expression of the gene is upregulated in leukemic blasts. Also, chromosomal aberrations involving this gene are associated with primary head and neck squamous cell tumors. This gene has a pseudogene on chromosome 6. Alternatively spliced variants which encode different protein isoforms have been described. [provided by RefSeq, Jul 2008] (NCBI Entrez Gene Database, 27000)

Increased expression (182):
RGS8, CCN5, TLCD3A, CACNA2D4, ELFN2, C11orf87, ANXA13, NR1I3, LEP, ADAM32, BDKRB2, MEIKIN, CPLANE2, SLC38A8, WNT3A, FAM216B, LGI1, PLGLB2, GJB6, CAMK2A, TSPAN16, S100A1, CLTC, SPATA12, ZNF662,
MGAM2, TEX13A, PGAM4, SLC22A10, CELF6, TAS2R3, COL4A4, SPAM1, KLHL34, UNC13C, TMEM82, POLR3GL, C1orf146, PCDH8, TRPV6, PTGFR, LOC124901872, SLC30A2, TUBB8, OR51A4, TYRP1, WT1, SKOR2, LILRB3, IQCC,
LYZL6, SLC22A11, RGS9BP, FIMP1, ACER1, ADGRG7, GPR35, AVPR1B, ARX, GIPC3, SPATS1, GNGT1, HAPSTR1, CBY2, UBE2L5, ARMH2, TMEM238L, TMA7B, SPMIP3, C1QTNF9B, TEX261, LIPF, SLFN14, PCDHA7, OASL,
CCNG1, C3orf80, MIP, C1QL2, KCNT1, SPDYC, PRR4, PTH, ITPR2, SLC22A8, KL, FAM228A, TEX53, NPY2R, ZNF628, PTGIR, AQP6, CST7, ZNF709, PRF1, APOB, C10orf120, FOSB, FZD1, MC5R,
ABCA13, CDH2, EPO, GLTPD2, CD80, NPFFR1, NPBWR1, SFTA2, LAMB3, ESPNL, SERPINB5, TYR, PSG3, ITGAD, SIGLEC16, PLA2G12B, TF, CHIT1, RORC, HOPX, HRCT1, TEKT2, MAMLD1, GPR12, IL2RG,
CD3D, STAP1, SPDEF, RNASE7, ERAP2, PRDM12, PNLDC1, NWD2, GAD1, SLC22A9, HIC1, UBE2NL, CPLX3, CORO6, ABRA, ADRA1B, FOXP3, DBH, IL37, LY6G5C, PADI1, KRTAP9-3, NNAT, CDO1, GULP1,
PDLIM5, HLCS, CNGA4, ARSB, LINGO1, IL1RAP, SLC39A3, F11, OTX1, ADGRD1, TSPYL1, GDAP2, SAR1B, TRAPPC3, RFTN2, FUT2, CRTC1, CRTAP, MCTS1, GPR27, CASP9, LARGE1, MYO6, PNRC1, RSAD1,
LMBRD2, ERCC1, TMEM230, TMEM143, PARP12, MMP24OS, TOMM7

Decreased expression (112):
ZNF98, S100PBP, ANKDD1B, PKD1L3, MPPED1, CYP26A1, TRIM36, CYCS, IL15RA, PNMA8C, DNAH2, SLC6A1, ZBTB6, MS4A4E, HACD4, GLUD1, ETV7, ATP2A1, ZBTB47, GNPNAT1, KCNJ8, BIRC6, VIPR2, P2RY8, CPNE4,
CFAP276, RNF227, H2BC5, LOC112694756, SLC2A9, MYZAP, NHLH1, LY6K, SH3BP2, DYNAP, COG1, SUMO4, AXDND1, IRF4, IFIT2, TMEM229A, CCDC194, ASCL3, LANCL1, EXOSC9, CTXN1, BATF2, APOM, TEKT3, ATP6V0A2,
ZNF132, KCNS1, P2RY11, BTNL9, CDYL, CD248, ZNF626, APOBEC2, TICAM1, PAGE4, PFN2, CXCR5, PPP1R3F, C17orf78, INSL3, DAW1, CFB, KCNK15, C6orf62, ZNF829, H4C11, FANK1, MINPP1, ADAMTS5, SULT1A3,
MGST1, PDGFC, ATF6B, AASS, POLR1C, FAT2, PCDH7, TXNDC15, NEU1, TRIM68, ZNF326, SLC2A6, PIAS4, TUBB3, CFAP221, MADCAM1, SEPTIN5, TMOD1, JAKMIP1, POLDIP3, MCM3, H2AJ, CAP2, SASS6, SNAI1,
RPSA, LSM6, PHF8, SLC16A13, UPP1, BOC, STK40, MICOS10, PEBP1, TMEFF1, PDE1A, CCDC60
